Genetic Dietary Iron Overload GSE86236 2
Mus musculus, Enrichr library RNAseq Automatic GEO Signatures Mouse

Study: GSE86236
Set type: genes differentially expressed between conditions of a GEO RNA-seq study

Up-regulated or higher (250):
Cyp4f18, Phf11b, Dok1, Ppp1r13b, Slc38a1, Pkia, Adgra2, Ctla2b, Adam1a, Clec4a2, Lsm7, Dpep1, Cmtm7, Hey1, Gm15982, Atoh8, Erdr1x, Klf3, Ubb-ps, Fyb1, Dock2, Ccnd1, Itgb2, Trim35, Itga4,
Scp2-ps2, Cyba, Gucy1a2, Map3k13, Vasp, Scn1b, Frmd6, Hdac9, Tyrobp, Tbc1d9, Slc16a6, Arhgef2, Ptp4a3, Zswim6, Lcp2, Ca13, Sec14l4, Gpr132, Csf2rb2, Plcd3, Wdfy4, Gvin1, Tlr9, Gimap8, Rel,
Eif2ak2, Fgr, Evi2b, Siglece, Cytip, Spen, Ly6a, Or5m3b, Acsl4, Arhgef5, Itgb3, Tlr11, Rgs7, Prune2, Ifi44, Trmt112-ps2, Cep170, Tifab, Hunk, Tor3a, Pom121, Actg1, Ms4a6c, Msr1, Rcn1,
Nebl, A530064D06RIK, Cyfip2, Tlnrd1, Gm7609, BC021767, Eng, Trim30a, Spp1, Esr1, Snx20, Rgs2, Il17rb, S100a4, Adar, Cbl, Laptm5, Irf7, Ifi206, Smad7, Chmp4c, Asap1, Mpeg1, Clstn2, Sfrp1,
Rnf125, Slamf9, Irf8, Peg3, Pip4k2a, Rnf213, Rbl1, Lhfpl2, Kif21b, Tmem106a, Blnk, Tmem267, Mideas, Grhl1, Ddx60, Itm2c, Akr1b7, C1qc, Trio, Bmp6, Smad9, Marveld2, Rasgef1b, Spi1, Pou2f2,
Ccn4, Ppp1r9b, Sel1l3, Ehf, Sort1, Map9, Ankrd44, Pik3ip1, Epcam, Gm45234, Pitpnm1, Hamp, Arhgap23, Phf20, Pde4d, Rap1gap2, Fndc3b, Lamc3, Msn, Arhgdib, Ccl19-ps4, Bcl3, Kcnj10, Zfp275, Adgrg3,
Foxn2, Galnt18, Psme2b, Fgl2, Emb, Rhbdf2, Slc1a5, Cd52, Atp8a1, Dnajc27, Epb41l1, Mppe1, Sdc3, Wasf2, Arpc1b, Cxadr, Eeig1, Cyth3, Itgax, Selenbp2, Slco3a1, Adap1, Marco, Csf2ra, Cyp4b1,
Abcc1, Tbxas1, Mfsd6, Sox9, Pcdhga5, Cd74, Pygb, Slc7a8, Rac2, Elf1, Akna, Slc15a3, Treml6, Fcgr1, Gm20431, Itgb7, Gm15163, Itga6, Jazf1, Inpp5d, Basp1, Id3, Sema6d, C1qtnf1, Pak1,
Plekho2, Notch1, GM21987, Kdm2b, Misp, Cysltr1, Ddit4l, Lyz2, Itih5, Skil, Pdgfd, Gm12669, Slc44a2, Dkk3, Lair1, Gm45140, Tmem268, Scarf2, Treml4, Prdm1, Dmpk, Bank1, Clint1, Gltp, Vill,
Gm6750, Trim24, Thsd4, Oas2, Nrp2, Fmn1, Hsd17b7, Cttnbp2nl, Tmsb10b, Dcdc2a, Lilrb4a, Slc35f2, Ctdspl, Il22ra1, Enho, Gm3200, Cybb, Kmt2a, Slc11a1, Lrp11, Il2rg, Rgl1, Cmpk2, Plxnb1, Stambpl1

Down-regulated or lower (249):
1700030K09Rik, 1700048O20Rik, 1810062G17Rik, AA415398, Aadac, Aadat, Aagab, Aarsd1, Acaa1b, Acsf2, Acsl1, Acsm1, Adh1, Adprm, Adss1, Afm, Agt, Ahcy, Akr7a5, Alad, Alas2, Albfm1, Aldh2, Aldh7a1, Angptl3,
Apoc1, Apoh, Apoo-ps, Arid5b, Asb18, Asl, Atg101, Atp5f1c, Azgp1, Bckdha, Bdh2, Bkgd, C130074G19Rik, Ca1, Ca14, Ca3, Cabcoco1, Cat, Ccs, Ces1e, Ces2a, Ces3a, Cfap119, Chchd1, Clcn2,
Clpb, Clstn3, Commd6, Commd9, Cox4i1, Cox5b-ps, Crygn, Cyb5a, Cyp1a2, Cyp2a12, Cyp2a5, Cyp2b9, Cyp2c29, Cyp2c37, Cyp2c50, Cyp2d10, Cyp2d22, Cyp2d26, Cyp3a25, Cyp4a10, Cyp4f15, Dcdc2c, Dcxr, Ddrgk1, Decr1,
Dhrs11, Dlec1, Crp, Gpt, Dusp6, Eci1, Egfr, Eif1, Emc6, Emc9, Eny2, Ephx2, Erbb4, Esd, Etfb, Etfrf1, F10, Fabp1, Fah, Fahd1, Fahd2a, Fars2, Fetub, Fzd8, Gas1,
Gatd3a, Ggact, Gm10146, Gm10273, Gm13244, Gm1818, Gm28040, Gm28362, Gm28661, Gm3695, Gm5616, Gm7336, Gm7652, Gmnn, Gnpda1, Gpx6, Grhpr, Gsta3, Gstk1, Gstm6, Gstt2, Gstt3, Gtf2h5, Gulo, H2ac18,
Haao, Hagh, Hebp1, Hectd2, Hgd, Hpd, Hsd11b1, Hsd17b10, Iah1, Igfals, Igip, Immp2l, Inmt, Isoc2a, Klkb1, Kng1, Krt23, Krtcap2, Leap2, Letm2, Lhpp, Lmf1, Lurap1l, Mbl1, Mcee,
Mcm10, Mpc2, Mrpl13, Mrps15, Mrps18c, Msra, mt-Atp6, mt-Atp8, mt-Co1, mt-Co3, mt-Cytb, mt-Nd1, mt-Nd2, mt-Nd4, mt-Nd4l, mt-Nd5, mt-Nd6, Mthfd1, Mup-ps12, Mup-ps16, Mup-ps4, Nat8f1, Nat9, Naxe, Ndufa1,
Ndufa10, Ndufa9, Ndufaf1, Ndufaf6, Ndufb3, Ndufb5, Ndufb6, Ndufb9, Ndufs3, Ndufv1, Nr1i3, Nrep, Hrg, Ntrk1, Otc, Park7, Pebp1, Pecr, Pfkfb1, Phb1, Phyhd1, Pih1d1, Pipox, Pon1, Proc,
Prodh2, Psma6, Psmg1, Rarres2, Rdh16, Rhbdl1, Rmdn1, RP23-220F20.2, Saa4, Sardh, Scrn2, Sdhb, Selenbp1, Selenoo, Serhl, Serpina6, Serpinc1, Serpinf1, Setd4, Slc16a13, Slc25a10, Slc27a5, Slc67a1, Smpd2, Smpd5,
Sod2, Syt3, Taf13, Tcea3, Tfrc, Timd2, Tmem254, Tmem69, Tmem86b, Tmt1b, Tpm2, Trim80, Tsacc, Tst, U2af1l4, Uqcrb, Uroc1, Urod, Vtn, Wnk4, Xrcc1, Zcwpw1, Zfp987, Zfp993
